TSPAN14
Homo sapiens, CM4AI KOLF21J CRISPRi Gene Perturbation Atlas, Harmonizome

Up-regulated genes (195):
ZNF449, RFPL3, HSPA6, DHDH, ART5, SIX2, CTSS, NIPAL4, SH3TC2, SMC2, FBXO39, LRRC32, STARD6, GZMK, C1orf146, TPRX1, FAM3D, ADAM2, CH25H, PP2D1, NHLRC4, AGAP2, AWAT1, APOC2, CEACAM8,
PDCD1LG2, CCNI2, DEFB134, ERVW-1, PAX6, APCDD1, SPRY4, SERPINB10, OR56A4, REM2, COXFA4L2, CA1, SLITRK6, SRL, CD5, ZNF804B, OPTC, C6, SAMD15, CAPS, EPHA7, FSHR, CFAP206, CSMD2, SLC25A6,
NPPA, OR52H1, DEFB1, OTUD6A, ITGAL, KRT23, SRSF1, IFI35, THSD7A, FRMPD1, VAX2, LOC124909439, DLX5, MIP, PAGE4, ZC3H11B, CYP26B1, ATP6V1G2, MROH8, C11orf87, VN1R1, PRICKLE4, NOX4, CRTAM, ABCA4,
TEX101, GLIPR1L2, NECTIN4, TSSK4, KCNE2, GNAT3, ZIC4, SLC17A5, C1QTNF12, MID1, KASH5, MT3, SIGLEC15, SLC35A5, GLYAT, LOC107986837, ACER3, HHIPL2, MYEOV, PPP1CB, CYB5B, CMTM5, CHRNB2, MS4A4E, PTCRA,
SLC52A1, CLEC12A, PFN4, C8orf89, MBLAC1, KCNE1, IL17D, AGBL1, NOTO, ATP13A5, PNPLA1, AKR1B15, TSEN54, SPATA32, CARNS1, DYNLRB2, CFAP184, PMP2, KLF4, TRA2B, HCK, EFCAB12, DLX6, TRPV5, SKOR1,
GGN, SPMIP11, NOG, MROH2B, DPYSL4, H4C8, GMFG, TEKT1, DND1, KCNMB1, ABLIM3, SP6, TINCR, VCX2, ZC2HC1B, GFRA3, FCER2, CCDC198, LRRC73, MROH5, CD19, H2BC1, MSANTD5, CHCT1, PAPOLB,
GUCY1A1, SPINT3, FXYD2, TMEM50A, USP39, DNAJC16, GOLGA7B, SHCBP1L, PLCD4, SPATA31G1, CTNNA1, RORC, COL5A1, SOWAHB, NDST4, UCP3, GPR150, MSMP, ANXA1, ULBP3, AOX1, NPPC, MXI1, HELT, UBE2G2,
OR4M2, SLC25A31, BOLA2B, ZNF768, PCDHB10, UBB, ARHGAP15, C20orf144, KCNA6, GAGE2A, SAXO5, LILRA2, TCAF2, PPP1R18, PRDM7, MICU3, SLC6A6, DERPC, RDH8, ZNF510
